azilsartan-medoxomil
Homo sapiens, Harmonizome dataset LINCS L1000 CMAP Chemical Perturbation Consensus Signatures

Set type: small molecule perturbation
Association: gene-small molecule associations by differential expression of gene following small molecule perturbation
Measurement: gene expression by L1000 assay

Increased expression (1):
- MAP7 (microtubule associated protein 7)

Decreased expression (2):
LSM5, ADO
